# TAF6

Organism: Homo sapiens
Source: CM4AI KOLF21J CRISPRi Gene Perturbation Atlas, Harmonizome

Up-regulated genes (286):
OR6N1, MYL11, ADAT1, LMX1B, LHX1, FGF20, CXCR3, CHST1, RSPO3, GJB5, CLNK, PTX3, H2BW1, TEKT5, OR52N1, PABPC1L2A, FRMPD2, IL22RA1, POLR3D, FABP12, HHEX, CPED1, STPG2, GRHL2, KDM4B,
COPE, LILRB5, CFB, CCN3, NBPF11, WWC1, OASL, SRCAP, GNG8, GTF2A1L, SLC22A9, UTS2R, ZNF786, ERVW-1, ZNF671, RNF222, ATP5F1D, PRRG2, FAM47E, TFF3, GRAPL, LMNTD2, VAV1, C1QTNF7, GML,
LY6S, QRFP, COL12A1, LGALS9, CCDC38, GOLGA8R, FAM161B, ZPLD1, MT1A, TMA7B, FADS3, RIMBP2, CRTAM, ENOSF1, C5orf52, INPP5F, P2RY8, SLC22A15, LPIN3, CAMK2B, SPIN1, PSD2, SEZ6L, GPA33, OR5A2,
ZNF883, POTEF, TMC2, CHRND, TOPAZ1, SMIM43, RGS11, MEF2B, ZC3H11C, TEKTIP1, UBE2L5, EIF3CL, GNGT1, SHE, H1-6, SSTR1, ALPG, TMEM119, DSG1, RBM42, ATP13A4, C5orf34, SPDEF, ZC3HAV1L, INSM1,
SPACDR, RNLS, ACSM1, SLC12A3, RERE, LGALS7B, MUC20, AXDND1, SLC17A2, APOC2, DUOX1, CYP4Z1, HAMP, CNGB1, REP15, DUOX2, ZNF606, CYP2A6, CD58, SQOR, SLC22A14, ETV7, METTL18, ANGPTL8, ITGA7,
SCML4, CIBAR2, ARPC5L, RDH16, DOK7, CEACAM7, PRH2, IL11RA, R3HCC1, MCM3AP, CHD6, CRYBB2, C22orf31, DPYSL3, TSKU, SPINK9, MYO1G, APOBEC3H, ZNF534, ADGRG3, PXK, TWIST1, SLC6A17, CELF5, CD300LF,
LAMP5, LST1, RBX1, ERMP1, TENT5D, SLCO6A1, TPTE, SVEP1, FBXL22, SLC5A5, SLC38A8, COPZ2, SLC52A1, H2BC4, DOK3, ABTB1, MAPK15, STAG3, BMPER, TEKT2, AVPR1A, TCN1, BRINP3, S100A1, CTSS,
NOTUM, RFPL3, REPS1, TMEM168, CLEC14A, OR2A7, LOC122539214, FGF10, ROM1, CTSO, PABPC5, DYNLT4, PLPP4, RTN4IP1, SMC1B, CA1, REN, ERICH6B, MB, BOLL, CIMIP4, LITAFD, PIK3R2, UGDH, DMTN,
OR56A3, POU2F1, CST1, MED28, LRRK2, C14orf39, STS, TTC7A, LRRC43, UPK3B, C10orf105, BIN3, DNAJB7, SPATA22, TNFSF4, CA10, SPDYE9, PGR, HSPBAP1, FAT3, ELAVL4, ACVRL1, TPRX1, PLAC1, CHRNA1,
CYP2R1, HCLS1, MYH7B, EPCAM, EQTN, PMM2, CSF1R, MYBPC3, TIAM1, NPAS3, HCN2, TNKS2, TMEM130, CLEC1A, CPZ, CROCC2, KRT86, FAM43B, UGT2B4, DNAI2, ITIH2, TAF9B, PEAR1, PRRT4, SPEM2,
NLRP3, LRRC55, BAIAP3, SNRK, SELE, GOLGA6B, PIWIL1, C3orf22, ITGB3, MST1R, SYNE3, MYRF, KLHL35, TBX4, BSPH1, NAT2, SGCG, MAPK11, ROPN1L, HNRNPA1L2, SERINC4, RTCB, LCN9, CUL1, UBXN10,
CLDN5, PODXL2, DET1, DXO, CLEC4G, CAPNS2, SNRNP70, ZCCHC12, IL17D, C11orf42, CTRL
